Cloprostenol
Homo sapiens, Enrichr library Proteomics Drug Atlas 2023

Set type: proteins whose abundance changes after treatment with a compound
Resource: https://www.nature.com/articles/s41587-022-01539-0

Up-regulated or higher (144):
ABCA12, ACTL8, ACTN3, AGAP2, ALG13, ANKRD16, ARHGAP22, B2M, BACH2, BBS9, BET1, BRCC3, BTF3, CCAR2, CDIPT, CELSR3, CEP57, CEP68, CEP89, CKAP4, CNBP, CNIH4, COMMD2, COX16, CTBP1,
CTNND2, CTTN, DALRD3, DGKE, DHRS11, DISP2, DMTF1, DNPH1, DOP1A, DSCAML1, EEPD1, EIF3C, ELOC, ENKD1, EPHB3, F8A1, FAM162A, FANCM, FASTKD3, FCHO1, FCHSD2, FKBP1A, FPGS, GALNT5, GFOD2,
GPRC5B, GPS2, GRN, HBB, HECA, HNRNPA2B1, HNRNPC, HYLS1, ICA1L, ICOSLG, IFITM3, ISOC2, ITPRIPL1, KHDRBS1, KIAA1586, KLHL23, KMT2B, LATS2, LRP5, LRRC45, LRRC7, LRRCC1, MAIP1, MANEA, MAP3K3,
MARVELD3, MIS12, MTHFR, NAT9, NMNAT3, NPDC1, NPHP4, ONECUT3, PAK5, PANK1, PCTP, PDE9A, PEX1, PLCL2, POTEI, PRPS1, PRR5, R3HCC1L, RAD1, RAD51, REV3L, RFX3, RPL14, RPL30, RPS21,
RPS27L, RWDD4, SCLT1, SDHAF3, SEMA3B, SESTD1, SHQ1, SLC25A52, SNRNP35, SNX8, SOX6, ST6GALNAC4, SUGCT, SUMO1, TLE2, TMEM106C, TMEM14C, TMEM160, TMEM231, TMEM248, TMEM38B, TMEM39B, TMPO, TRAPPC2, TRIM11,
TSNARE1, TTC21B, TTC39A, TTN, U2AF2, USP19, USP43, VWDE, WDR18, WNT10B, ZC3HAV1L, ZDHHC3, ZER1, ZNF184, ZNF354B, ZNF526, ZNF608, ZNF623, ZNF7

Down-regulated or lower (146):
- DOLPP1 (dolichyldiphosphatase 1)
- SYN1 (synapsin I)
- CES3 (carboxylesterase 3)
- COA7 (cytochrome c oxidase assembly factor 7)
- ABRACL (ABRA C-terminal like)
- TTC13 (tetratricopeptide repeat domain 13)
- IGFBP5 (insulin like growth factor binding protein 5)
- CBR3 (carbonyl reductase 3)
- DTNB (dystrobrevin beta)
- BCL6 (BCL6 transcription repressor)
- LASP1 (LIM and SH3 protein 1)
- EFCAB7 (EF-hand calcium binding domain 7)
- ING2 (inhibitor of growth family member 2)
- AMD1 (adenosylmethionine decarboxylase 1)
- DPY19L2 (dpy-19 like 2)
- SERINC1 (serine incorporator 1)
- NUCB2 (nucleobindin 2)
- ZBED5 (zinc finger BED-type containing 5)
- F2R (coagulation factor II thrombin receptor)
- MT1F (metallothionein 1F)
- CMC1 (C-X9-C motif containing 1)
- ADIRF (adipogenesis regulatory factor)
- PPP1R11 (protein phosphatase 1 regulatory inhibitor subunit 11)
- SLC75A1 (solute carrier family 75 member 1)
- TMSB10 (thymosin beta 10)
- MYO15A (myosin XVA)
- ZNF408 (zinc finger protein 408)
- RPL35A (ribosomal protein L35a)
- KBTBD11 (kelch repeat and BTB domain containing 11)
- TMEM260 (transmembrane protein 260)
- TFPI (tissue factor pathway inhibitor)
- NEIL1 (nei like DNA glycosylase 1)
- GID8 (GID complex subunit 8 homolog)
- PECR (peroxisomal trans-2-enoyl-CoA reductase)
- APOBEC3G (apolipoprotein B mRNA editing enzyme catalytic subunit 3G)
- ZG16B (zymogen granule protein 16B)
- EEF1A1 (eukaryotic translation elongation factor 1 alpha 1)
- UBE3B (ubiquitin protein ligase E3B)
- UBE2G2 (ubiquitin conjugating enzyme E2 G2)
- ZC4H2 (zinc finger C4H2-type containing)
- NPHP1 (nephrocystin 1)
- RITA1 (RBPJ interacting and tubulin associated 1)
- CUL9 (cullin 9)
- ZNF414 (zinc finger protein 414)
- NIT1 (nitrilase 1)
- CLIC6 (CLIC family member 6)
- ZNF200 (zinc finger protein 200)
- NDFIP2 (Nedd4 family interacting protein 2)
- RPGRIP1L (RPGRIP1 like)
- SIDT2 (SID1 transmembrane family member 2)
- HYPK (huntingtin interacting protein K)
- ZNF616 (zinc finger protein 616)
- CYP4F22 (cytochrome P450 family 4 subfamily F member 22)
- SLC44A2 (solute carrier family 44 member 2 (CTL2 blood group))
- TXNDC15 (thioredoxin domain containing 15)
- COQ7 (coenzyme Q7, hydroxylase)
- SQSTM1 (sequestosome 1)
- LOXL2 (lysyl oxidase like 2)
- ABLIM2 (actin binding LIM protein family member 2)
- PARP16 (poly(ADP-ribose) polymerase family member 16)
- GPAT2 (glycerol-3-phosphate acyltransferase 2, mitochondrial)
- GABARAPL1 (GABA type A receptor associated protein like 1)
- PDCD5 (programmed cell death 5)
- MYO9A (myosin IXA)
- RNF167 (ring finger protein 167)
- TRIM15 (tripartite motif containing 15)
- RUNDC1 (RUN domain containing 1)
- JPT1 (Jupiter microtubule associated homolog 1)
- ETS2 (ETS proto-oncogene 2, transcription factor)
- CDC42EP2 (CDC42 effector protein 2)
- UFC1 (ubiquitin-fold modifier conjugating enzyme 1)
- SNRPF (small nuclear ribonucleoprotein polypeptide F)
- PLA2G12A (phospholipase A2 group XIIA)
- DCHS1 (dachsous cadherin-related 1)
- KLHL18 (kelch like family member 18)
- ENO1 (enolase 1)
- SLC25A46 (solute carrier family 25 member 46)
- DEPDC1B (DEP domain containing 1B)
- SS18L1 (SS18L1 subunit of BAF chromatin remodeling complex)
- SYK (spleen associated tyrosine kinase)
- WHR1 (winged helix repair factor 1)
- POMP (proteasome maturation protein)
- BORCS7 (BLOC-1 related complex subunit 7)
- PAH (phenylalanine hydroxylase)
- ZNF611 (zinc finger protein 611)
- IL10RB (interleukin 10 receptor subunit beta)
- DIABLO (diablo IAP-binding mitochondrial protein)
- MERTK (MER proto-oncogene, tyrosine kinase)
- CHTF8 (chromosome transmission fidelity factor 8)
- AZGP1 (alpha-2-glycoprotein 1, zinc-binding)
- TMEM147 (transmembrane protein 147)
- MRPL12 (mitochondrial ribosomal protein L12)
- TNFRSF12A (TNF receptor superfamily member 12A)
- SH3BP5L (SH3 binding domain protein 5 like)
- VCF1 (VCP nuclear cofactor family member 1)
- LSM5 (LSM5 homolog, U6 small nuclear RNA and mRNA degradation associated)
- FBXL2 (F-box and leucine rich repeat protein 2)
- FTH1 (ferritin heavy chain 1)
- FOXJ2 (forkhead box J2)
- AGPAT2 (1-acylglycerol-3-phosphate O-acyltransferase 2)
- SBSN (suprabasin)
- RABIF (RAB interacting factor)
- PTMA (prothymosin alpha)
- SRSF9 (serine and arginine rich splicing factor 9)
- ATP13A2 (ATPase cation transporting 13A2)
- MTF2 (metal response element binding transcription factor 2)
- MID1IP1 (MID1 interacting protein 1)
- ARFGEF3 (ARFGEF family member 3)
- DBI (diazepam binding inhibitor, acyl-CoA binding protein)
- RWDD2A (RWD domain containing 2A)
- RILPL1 (Rab interacting lysosomal protein like 1)
- ETNK2 (ethanolamine kinase 2)
- MYCBP (MYC binding protein)
- ZBTB41 (zinc finger and BTB domain containing 41)
- LMF2 (lipase maturation factor 2)
- CABLES2 (Cdk5 and Abl enzyme substrate 2)
- DDX60 (DExD/H-box helicase 60)
- TSPAN15 (tetraspanin 15)
- ZC3H6 (zinc finger CCCH-type containing 6)
- PRMT6 (protein arginine methyltransferase 6)
- POLH (DNA polymerase eta)
- TUSC2 (tumor suppressor 2, mitochondrial calcium regulator)
- CASTOR2 (cytosolic arginine sensor for mTORC1 subunit 2)
- TECPR1 (tectonin beta-propeller repeat containing 1)
- DIPK1A (divergent protein kinase domain 1A)
- RAB31 (RAB31, member RAS oncogene family)
- TTC39B (tetratricopeptide repeat domain 39B)
- FBXO17 (F-box protein 17)
- CRIM1 (cysteine rich transmembrane BMP regulator 1)
- RELL1 (RELT like 1)
- ULBP3 (UL16 binding protein 3)
- FAM241A (family with sequence similarity 241 member A)
- ZDHHC8 (zDHHC palmitoyltransferase 8)
- ELK3 (ETS transcription factor ELK3)
- ZBTB49 (zinc finger and BTB domain containing 49)
- MRC2 (mannose receptor C-type 2)
- KLHDC3 (kelch domain containing 3)
- RPE (ribulose-5-phosphate-3-epimerase)
- IGF1R (insulin like growth factor 1 receptor)
- SUMF2 (sulfatase modifying factor 2)
- WWC3 (WWC family member 3)
- HOXB9 (homeobox B9)
- IFT22 (intraflagellar transport 22)
- SLC30A1 (solute carrier family 30 member 1)
- TIMP3 (TIMP metallopeptidase inhibitor 3)
- MORC4 (MORC family CW-type zinc finger 4)
